Organism: Homo sapiens
Source: Harmonizome dataset LINCS L1000 CMAP Chemical Perturbation Consensus Signatures
Set type: small molecule perturbation
Association: gene-small molecule associations by differential expression of gene following small molecule perturbation
Measurement: gene expression by L1000 assay

Increased expression (226):
AGL, AVIL, ADAMTS5, FMR1, ANGPTL2, MAGEA3, PELI2, MED13, CHD9, BICD1, PPP1R11, CCND1, EPB41L2, PLSCR4, HIVEP2, DAAM1, DEPTOR, APOL1, ZNF302, MOCS1, LDLRAD4, GALNT2, APPBP2, SNX7, RASA2,
JUP, THBS2, LGR4, PDGFRB, MAP4K5, TSFM, VPREB1, RBM41, ZNF430, COL11A1, MOBP, SPRED2, CLPX, MAGEA12, ALDH7A1, UBXN2B, LIMS1, HADHB, SYNJ2, TMEM260, APOL2, GARRE1, DNM1L, LRRC32, VPS13C,
WWOX, MEIS1, TRAF5, SETD5, TP53BP1, FANCL, PABPC4, KHDRBS3, STAT1, JRKL, TCF7, SLC10A3, CDK14, KAT6B, SH3PXD2A, ALDH5A1, FAM50B, PSMD7, LINC00667, KCNK1, ANKRD6, ZNF443, STS, UNC45A, APC,
TARS1, MMP12, ASPN, LRRC2, ARID3A, CDC42BPB, ATXN7, MFAP5, GEMIN8, IQSEC1, PTGDR2, SMC1A, GHR, COL5A2, AK4, FAM168A, CYRIA, DENND3, NCALD, ADAM12, GAL3ST4, WDFY3, DICER1, FAIM, USP32P2,
MECP2, MSH6, PATZ1, ECT2, DACT1, SPAST, LY75, MACF1, NR1D2, TGFB1I1, BHLHE41, KCTD3, EPB41L4B, ERO1A, VAMP7, ZC2HC1A, LARGE1, GPSM2, ZNF529, TREM1, CHN2, SGPL1, SUMO4, TUBB2A, DDX5,
TNFAIP6, APOLD1, RTRAF, RUFY3, DPYSL3, IKBKB, MARCKS, PITX2, USP22, BPTF, MAP3K4, PLAAT3, SFPQ, SLC2A1, GPI, SLC44A1, JADE3, DMXL1, MAU2, SLC25A46, DYNC1I2, BAZ2B, SRPRB, RUNX1T1, ALG13,
FZD1, VAV3, ZNF423, TNS3, MYO1D, FOLH1B, PDCL, ATP11B, MYH9, ITGA9, RNF220, VPS13B, PPFIBP2, IGFBP5, PLCL1, MAPK1IP1L, DIS3, VWA8, ZNF85, IL15, COL10A1, ZEB1, SSPN, PRP4K, PTPN3,
SCMH1, CST1, TMEM50A, TSEN2, RREB1, TRIM29, SYNE2, ZSCAN9, ATRX, EFCAB14, SMYD2, KCNJ2, CRYBG3, VCAN, TSPAN12, HIVEP1, CACNA1D, MSL3, KCNJ8, CLIC2, SCAF11, IRF1, GOLPH3, PFN2, ZNF135,
CUEDC1, ERC2, PLCB4, PMAIP1, DENND1B, KLF7, DVL3, CCL22, BCOR, MOG, MAGEA1, PPARD, ADGRG1, TYW2, RYBP, VDAC1, ASXL2, AP5M1, INSR, MATN2, WDR59, ATXN1, STAP2, ST18, ZNF83,
ITIH5

Decreased expression (281):
H2AC14, PGC, CHIA, C11orf21, TIMM22, LIPF, H2AC13, ATP4B, PARP11, PARD6B, MGAT5, CPAP, SERPINB2, PRKAR2B, LOC283683, USP39, PI15, H2AC18, FMO5, DEXI, HLA-DMA, RSPH14, CCNK, AMBN, GUCY2D,
FEZ1, PAX3, SLC25A30, FLAD1, RAB5IF, TNPO1, ACTR5, H1-4, ATP4A, LGALS2, C3orf52, CCND3, WIF1, PPP1R2C, SERPINB7, AFF3, SEMA4F, DISC1, RNF114, ZBTB33, SELL, HEXB, ATP12A, TSPYL1, SLC5A7,
NKX2-5, RAD52, LYPD3, PRUNE1, KAZALD1, GTF2A1, EDF1, CST6, KLRG1, MB, KLRD1, KCNA2, RXFP3, MMP1, WNT16, MIA, NELL2, TSPAN32, LMAN2L, PTENP1, B4GALT1, DLX4, H1-1, STYK1, CIDEA,
ULBP1, BCKDHA, CYP1A1, HDAC2, WNT3, SNTA1, SAMHD1, CD300C, ARR3, SOX11, ST8SIA2, GATA1, TEDC2, YWHAH-AS1, TRHR, VAV1, VWA7, ADPGK, PTGS2, ACTL8, HLA-DRB6, H2BC9, POLDIP2, IFT52, FIRRM,
KRT33A, FUT7, RPL13P5, NIT1, H3C1, GALR2, BECN1, KRT31, NDUFAF3, MRPL49, LOC202181, UTP6, TRPC2, CBLIF, TNFRSF1B, AMHR2, ABCB8, ATAD5, GKN1, CD8B, TTLL4, NTN1, NPM3, CYB561D2, H2BC3,
UTS2, UBE2I, PRKCB, ZNF460, WNT6, CARS2, CSH1, BSCL2, CENPA, PRRG2, DGKG, BLVRB, SOSTDC1, NPBWR2, GRHPR, GINS4, GEMIN7, RARB, UCP1, NDC1, FGF5, ADRB2, NECAP2, ZNF771, ATXN2L,
LLPH, RRAS, NUCB2, C11orf16, KRTAP2-4, S1PR2, RNF41, CLDN18, SNTG2, H1-5, PDE1B, ITPRID2, H4C7, GABRG3, MCTP1, FSTL4, TXNRD3, SERHL2, S1PR5, MMP20, IL12RB2, CADM4, OTUD7B, CYP2F1, KCNE1,
IL23A, BAG1, HMGN1, TIMM50, MYO16, MATN4, YOD1, ALOX15B, FAM90A1, GIP, PVT1, ADTRP, FOXC2, BTRC, OTUB2, CALB2, LCN1, GHRH, PDX1, RFX1, NCR2, CTNNBIP1, CSTA, ASIP, RAB27A,
SCGB1A1, ENTPD7, RASGRF1, TRAK2, SNRNP25, NVL, APLP2, SNX29, NAA11, PCSK1N, FRK, POU1F1, NENF, NEIL3, ATXN7L1, COQ6, PLA2G10, GPR63, BCL2L10, ECE2, SIPA1, EYA4, SPTBN5, UBE2A, P3H2,
KRT34, TNFRSF21, DGKZ, SOCS2, POMC, BMP7, GPRC5C, VAMP5, TYROBP, DAP3, PCYT1A, ARF5, H2AP, YKT6, IFI44, IL4, TFF1, BNIP3, SNF8, HLA-DOA, DMBT1, SLCO4C1, CWF19L1, UBE2L6, CABP2,
CCL23, ANG, FSHB, ATP6V0C, GLCE, TRAIP, PSMA7, FAU, PYY, KCNS1, GPR18, UQCC1, GNPDA1, REPS2, KLRC3, SERTAD3, CCDC70, EPHA7, GABPB1, KLHL11, EFHC2, CEACAM4, KLHL1, EDA2R, GLRA2,
INSL5, GALR1, LRRFIP2, SYNGR4, TFDP3, POP4

Set: BRD-K11573765
